Gene list: LJP009 HT29 24H-JWE-035-10
Species: Homo sapiens
Database: Enrichr library LINCS L1000 Chem Pert
Set type: genes differentially expressed after treatment with a drug or compound
Resource: https://clue.io/

Up-regulated or higher (164):
SQSTM1, NEAT1, DDIT3, RRAGD, ASMTL, EIF1AY, KLHL24, SERPINA5, CTSA, H2BC4, SECISBP2L, MXI1, HLA-F, GULP1, FOXO4, SIDT2, MACF1, JAG1, TM7SF2, SERINC5, HSD17B11, AKAP13, GPR137B, P4HA2, SGK1,
BNIP3L, SCAND1, PRAME, CLDN3, PCSK1N, PLCG2, DDX3Y, CCNG2, AGR2, ENPP1, KLF4, HBP1, WASHC4, HERPUD1, YPEL5, HLA-G, WASL, FADS1, H2AC25, IFI6, ETNK1, MVP, RRAGC, HLA-E, NPIPB3,
TUBA1A, BRD2, CBLB, ACKR3, ADCY9, HECA, TPP1, SLC16A6, GLA, NBPF10, HEXIM1, POR, PLA2G7, H2BC5, INSR, TMEM135, PLPP3, CD55, CTSB, ABCG1, CDKN1A, MAP1LC3B, IL6R, BTG1, RHOB,
NPC2, CES1, CADM1, TUBB2A, ABHD2, MAF, MAN1A1, SELENOP, AAMDC, PDE4C, FAM50A, STX7, OSTM1, MTSS1, TPD52L1, ARMCX1, MMP12, ISG20, LGMN, PROM1, HEPH, H1-2, TXNIP, HLA-B, RPS4Y1,
ANKRD10, OPTN, H2AC8, ABAT, SEPHS2, PAPSS2, H2AC6, PHYH, CTSL, CLIC4, WDR45, GSDMB, FZD7, DSP, NEU1, DBT, WIPI1, PDPK1, CEMIP2, SLC24A3, IFI27, TFF3, RALGDS, MT1X, RNF103,
IDS, DDIT4, TNIP1, GOLM1, IGF2R, ALDOC, AMDHD2, CYFIP2, ATF3, NOTCH2NLA, H2BC21, TUFT1, H3C10, GCC2, LAMP2, PRAF2, SAT1, GSN, CYP1B1, SLC6A8, GRN, TOX3, GLRX, ISG15, DUSP1,
VAT1, BEX1, NFKBIA, NFE2L1, CD9, ZBTB35, MSX1, GM2A, INSIG1, PALLD, MYLK, RETREG2, STXBP1, KDM3A

Down-regulated or lower (128):
- LPAR6 (lysophosphatidic acid receptor 6)
- PSME3 (proteasome activator subunit 3)
- EIF1AX (eukaryotic translation initiation factor 1A X-linked)
- COPS7A (COP9 signalosome subunit 7A)
- CX3CR1 (C-X3-C motif chemokine receptor 1)
- EIF4E (eukaryotic translation initiation factor 4E)
- C1QBP (complement C1q binding protein)
- DKC1 (dyskerin pseudouridine synthase 1)
- MRPS12 (mitochondrial ribosomal protein S12)
- GTF3A (general transcription factor IIIA)
- RFC4 (replication factor C subunit 4)
- MDFIC (MyoD family inhibitor domain containing)
- DUT (deoxyuridine triphosphatase)
- DNAJC9 (DnaJ heat shock protein family (Hsp40) member C9)
- MAD2L1 (mitotic arrest deficient 2 like 1)
- DTL (denticleless E3 ubiquitin protein ligase adapter)
- SLC35F2 (solute carrier family 35 member F2)
- RFC3 (replication factor C subunit 3)
- SORD (sorbitol dehydrogenase)
- POLR1G (RNA polymerase I subunit G)
- MCM4 (minichromosome maintenance complex component 4)
- NME4 (NME/NM23 nucleoside diphosphate kinase 4)
- RFC2 (replication factor C subunit 2)
- ICAM3 (intercellular adhesion molecule 3)
- SKP2 (S-phase kinase associated protein 2)
- GLIPR1 (GLI pathogenesis related 1)
- CRYZ (crystallin zeta)
- FCN1 (ficolin 1)
- PXMP2 (peroxisomal membrane protein 2)
- SRSF7 (serine and arginine rich splicing factor 7)
- TM4SF1 (transmembrane 4 L six family member 1)
- FLRT2 (fibronectin leucine rich transmembrane protein 2)
- UNG (uracil DNA glycosylase)
- HPRT1 (hypoxanthine phosphoribosyltransferase 1)
- MSH6 (mutS homolog 6)
- ANXA1 (annexin A1)
- MRTO4 (MRT4 homolog, ribosome maturation factor)
- GEMIN4 (gem nuclear organelle associated protein 4)
- ITM2A (integral membrane protein 2A)
- PYCR1 (pyrroline-5-carboxylate reductase 1)
- PLBD1 (phospholipase B domain containing 1)
- NR2F1 (nuclear receptor subfamily 2 group F member 1)
- ZWINT (ZW10 interacting kinetochore protein)
- GINS1 (GINS complex subunit 1)
- TPM4 (tropomyosin 4)
- POLE2 (DNA polymerase epsilon 2, accessory subunit)
- RRS1 (regulator of ribosome synthesis 1)
- TOP2A (DNA topoisomerase II alpha)
- NOP16 (NOP16 nucleolar protein)
- MYC (MYC proto-oncogene, bHLH transcription factor)
- MCM5 (minichromosome maintenance complex component 5)
- EXOSC2 (exosome component 2)
- FXYD5 (FXYD domain containing ion transport regulator 5)
- KIF20A (kinesin family member 20A)
- TMEM109 (transmembrane protein 109)
- FEN1 (flap structure-specific endonuclease 1)
- WDR77 (WD repeat domain 77)
- MELK (maternal embryonic leucine zipper kinase)
- MDK (midkine)
- CCDC86 (coiled-coil domain containing 86)
- C1R (complement C1r)
- SORL1 (sortilin related receptor 1)
- KLK10 (kallikrein related peptidase 10)
- LTF (lactotransferrin)
- MCM6 (minichromosome maintenance complex component 6)
- CBX3 (chromobox 3)
- CCNA2 (cyclin A2)
- TMPO (thymopoietin)
- ABCE1 (ATP binding cassette subfamily E member 1)
- NME1 (NME/NM23 nucleoside diphosphate kinase 1)
- BANF1 (barrier to autointegration nuclear assembly factor 1)
- STEAP1 (STEAP family member 1)
- AQP3 (aquaporin 3 (Gill blood group))
- AK4 (adenylate kinase 4)
- ARHGDIB (Rho GDP dissociation inhibitor beta)
- SNRPD1 (small nuclear ribonucleoprotein D1 polypeptide)
- TPSAB1 (tryptase alpha/beta 1)
- CALB1 (calbindin 1)
- CDC25A (cell division cycle 25A)
- GINS3 (GINS complex subunit 3)
- FIS1 (fission, mitochondrial 1)
- HSPA8 (heat shock protein family A (Hsp70) member 8)
- SRM (spermidine synthase)
- YWHAE (tyrosine 3-monooxygenase/tryptophan 5-monooxygenase activation protein epsilon)
- TSPAN4 (tetraspanin 4)
- MCAM (melanoma cell adhesion molecule)
- PAICS (phosphoribosylaminoimidazole carboxylase and phosphoribosylaminoimidazolesuccinocarboxamide synthase)
- MTHFD1 (methylenetetrahydrofolate dehydrogenase, cyclohydrolase and formyltetrahydrofolate synthetase 1)
- IFRD2 (interferon related developmental regulator 2)
- LMNB1 (lamin B1)
- TAGLN2 (transgelin 2)
- EXOSC5 (exosome component 5)
- UMPS (uridine monophosphate synthetase)
- MCM10 (minichromosome maintenance 10 replication initiation factor)
- RCN1 (reticulocalbin 1)
- DPH2 (diphthamide biosynthesis 2)
- MAL (mal, T cell differentiation protein (MAL blood group))
- FABP5 (fatty acid binding protein 5)
- PUM3 (pumilio RNA binding family member 3)
- MRPL3 (mitochondrial ribosomal protein L3)
- TCN1 (transcobalamin 1)
- CHEK1 (checkpoint kinase 1)
- KRT7 (keratin 7)
- KCTD12 (potassium channel tetramerization domain containing 12)
- TIPIN (TIMELESS interacting protein)
- RPIA (ribose 5-phosphate isomerase A)
- C3 (complement C3)
- STEAP3 (STEAP3 metalloreductase)
- DPYD (dihydropyrimidine dehydrogenase)
- SPRR3 (small proline rich protein 3)
- RRM2 (ribonucleotide reductase regulatory subunit M2)
- QDPR (quinoid dihydropteridine reductase)
- PCLAF (PCNA clamp associated factor)
- PARP2 (poly(ADP-ribose) polymerase 2)
- MCM2 (minichromosome maintenance complex component 2)
- TFPI2 (tissue factor pathway inhibitor 2)
- MCM3 (minichromosome maintenance complex component 3)
- IPO5 (importin 5)
- GRWD1 (glutamate rich WD repeat containing 1)
- FBL (fibrillarin rRNA 2'-O-methyltransferase)
- ID3 (inhibitor of DNA binding 3)
- CDK1 (cyclin dependent kinase 1)
- EREG (epiregulin)
- EFEMP1 (EGF-like fibulin extracellular matrix protein 1)
- MRPL12 (mitochondrial ribosomal protein L12)
- GINS2 (GINS complex subunit 2)
- TSR1 (TSR1 ribosome maturation factor)
- IGFBP2 (insulin like growth factor binding protein 2)
